RFX8
Homo sapiens, CM4AI KOLF21J CRISPRi Gene Perturbation Atlas, Harmonizome

Up-regulated genes (250):
A1CF, ABCD2, ACKR2, ACR, ACTA1, ADAM2, ADAP1, ADGB, ADH6, ADHFE1, ALPK2, AMIGO3, ANGPTL3, ANXA1, AP1G2, AQP2, AQP3, ARHGEF17, ASAH2, ATAD3A, ATOH1, BHLHA9, BLMH, BLZF1, BMP8A,
BNC1, BRINP3, BSND, C5orf52, C6, C8orf89, CAGE1, CAPN8, CARD18, CARD9, CCDC177, CCDC40, CCDC80, CCR4, CD200R1, CDCP2, CDH10, CDH13, CEMIP2, CFAP45, CHAD, CHRFAM7A, CIMAP2, CIMIP3, CLDN3,
CLEC12A, CLIP4, CNR2, CNTN5, CNTNAP3B, COL19A1, COL22A1, CPSF4, CRX, CRYBA4, CSAG3, CSKMT, CSNK1D, CTNND2, CTXND1, CX3CL1, CX3CR1, CXorf58, CYP26C1, CYSLTR1, DCP1B, DCT, DLX4, DMP1, DOK2,
DUOX2, EBI3, ERAP2, ERFL, ERVFRD-1, ERVW-1, ETNPPL, FAM151A, FAM153A, FAM24A, FAM90A1, FAM9C, FBXL6, FGFBP1, FHIT, FRAT2, GALNTL5, GARIN1A, GBP1, GC, GFI1B, GFRA3, GJB5, GLYATL1B, GNG8,
GRAP, GREM1, GRIN3B, H4C12, H4C15, HCFC1, HERC6, HHEX, HNF1B, IL27, IRX1, IRX4, ISL2, KCNA6, KCNJ3, KCNJ8, KLK4, KLRG1, LCN1, LEKR1, LGALS12, LGALS4, LGALS9, LHX2, LIX1,
LRCOL1, LRIT3, LRRC37B, LRRC45, MAGEA11, MAP3K14, MB, MELK, METTL21C, MLC1, MSMP, MYLK2, MYO18B, MYO7B, NAB2, NAPSA, NAV2, NHLRC4, NLRP6, NMRAL1, NOX1, NPIPA5, NPY2R, NRXN3, NTRK1,
NUDT10, NUPR1, OR56B1, OR7D4, OTOF, P2RY10, PAPSS2, PASD1, PCDHAC1, PCDHB11, PDK4, PEAR1, PFN4, PGBD4, PGPEP1, PHKB, PKMYT1, PM20D2, PNMA6F, PON1, POTEI, POU4F2, PRDM1, PRSS51, PRTN3,
PSD4, PTTG2, QRICH1, RAET1E, RAP2A, RBM24, RBP4, RFFL, RMP24, RNF113B, RPAP2, RSPH10B, RTN4, RUFY4, RXFP2, SACK1A, SAMD7, SCN10A, SH2D7, SH3TC1, SHOC2, SI, SIX3, SLC28A1, SLC36A2,
SLC46A2, SLC47A1, SLC7A4, SLX1B, SMIM10, SMIM22, SMIM5, SPATA3, SPDYC, SPDYE16, SPMIP1, STARD6, STYX, TBC1D21, TBC1D28, TBC1D31, TBC1D3L, TEKT5, TEX48, THEMIS, TMEM217, TMEM225B, TMEM236, TMEM275, TMPPE,
TP63, TPK1, TRPM3, TRPM8, TWIST2, TXLNB, TXNL4B, UBOX5, UROC1, USH1G, VAV1, VPS45, VWA5B2, WDFY3, YIPF7, YPEL4, ZC3H11C, ZDHHC8, ZGLP1, ZNF578, ZNF732, ZNF765, ZNF90, ZP2, ZSCAN18
